# Esmolol (hydrochloride)_NCI-H1573

Organism: Homo sapiens
Source: Harmonizome dataset Tahoe Therapeutics Tahoe 100M Perturbation Atlas
Set type: drug perturbation
Association: gene-drug perturbation associations by differential expression of gene following drug perturbation
Measurement: gene expression by RNA-seq

Esmolol (hydrochloride) perturbation in NCI-H1573 cell line (Tahoe Therapeutics)

Increased expression (100):
- CYP24A1 (cytochrome P450 family 24 subfamily A member 1)
- CES1 (carboxylesterase 1)
- FTH1 (ferritin heavy chain 1)
- LAMA4 (laminin subunit alpha 4)
- FAM13A (family with sequence similarity 13 member A)
- MCL1 (MCL1 apoptosis regulator, BCL2 family member)
- ELL2 (elongation factor for RNA polymerase II 2)
- PHLDA1 (pleckstrin homology like domain family A member 1)
- NDRG1 (N-myc downstream regulated 1)
- OSMR (oncostatin M receptor)
- SLTM (SAFB like transcription modulator)
- FHIP1A (FHF complex subunit HOOK interacting protein 1A)
- SMAD3 (SMAD family member 3)
- NAMPT (nicotinamide phosphoribosyltransferase)
- TSC22D2 (TSC22 domain family member 2)
- SEMA3C (semaphorin 3C)
- DOCK5 (dedicator of cytokinesis 5)
- SRRM2 (serine/arginine repetitive matrix 2)
- SPAG9 (sperm associated antigen 9)
- NGLY1 (N-glycanase 1)
- SYAP1 (synapse associated protein 1)
- MT2A (metallothionein 2A)
- RUNX1 (RUNX family transcription factor 1)
- CCNL1 (cyclin L1)
- TOP1 (DNA topoisomerase I)
- RABGEF1 (RAB guanine nucleotide exchange factor 1)
- ZNF638 (zinc finger protein 638)
- SHANK2 (SH3 and multiple ankyrin repeat domains 2)
- AGO2 (argonaute RISC catalytic component 2)
- SAMD4A (sterile alpha motif domain containing 4A)
- NABP1 (nucleic acid binding protein 1)
- BCAR3 (BCAR3 adaptor protein, NSP family member)
- LANCL2 (LanC like glutathione S-transferase 2)
- GSK3B (glycogen synthase kinase 3 beta)
- GAPDH (glyceraldehyde-3-phosphate dehydrogenase)
- ATP2B1 (ATPase plasma membrane Ca2+ transporting 1)
- HELZ (helicase with zinc finger)
- JMJD1C (jumonji domain containing 1C)
- ATP11A (ATPase phospholipid transporting 11A)
- FRY (FRY microtubule binding protein)
- ATP13A3 (ATPase 13A3)
- SRGAP1 (SLIT-ROBO Rho GTPase activating protein 1)
- EGR1 (early growth response 1)
- NPC1 (NPC intracellular cholesterol transporter 1)
- NR4A3 (nuclear receptor subfamily 4 group A member 3)
- BNIP3L (BCL2 interacting protein 3 like)
- PITPNC1 (phosphatidylinositol transfer protein cytoplasmic 1)
- MYH9 (myosin heavy chain 9)
- KMT2D (lysine methyltransferase 2D)
- MKI67 (marker of proliferation Ki-67)
- RTN4 (reticulon 4)
- EPAS1 (endothelial PAS domain protein 1)
- UBA6 (ubiquitin like modifier activating enzyme 6)
- ARGLU1 (arginine and glutamate rich 1)
- CSNK1A1 (casein kinase 1 alpha 1)
- H1-0 (H1.0 linker histone)
- YTHDC1 (YTH N6-methyladenosine RNA binding protein C1)
- PTPN12 (protein tyrosine phosphatase non-receptor type 12)
- ZNF292 (zinc finger protein 292)
- RASA2 (RAS p21 protein activator 2)
- PYGL (glycogen phosphorylase L)
- BLZF1 (basic leucine zipper nuclear factor 1)
- RAD51B (RAD51 paralog B)
- ABL2 (ABL proto-oncogene 2, non-receptor tyrosine kinase)
- GBE1 (1,4-alpha-glucan branching enzyme 1)
- SHB (SH2 domain containing adaptor protein B)
- DCUN1D3 (defective in cullin neddylation 1 domain containing 3)
- SMTN (smoothelin)
- LRP1B (LDL receptor related protein 1B)
- STRN3 (striatin 3)
- P4HB (prolyl 4-hydroxylase subunit beta)
- BRWD3 (bromodomain and WD repeat domain containing 3)
- ZC3H12B (zinc finger CCCH-type containing 12B)
- ITGB5 (integrin subunit beta 5)
- SUPT6H (SPT6 homolog, histone chaperone and transcription elongation factor)
- BRWD1 (bromodomain and WD repeat domain containing 1)
- DYNC1H1 (dynein cytoplasmic 1 heavy chain 1)
- NR4A1 (nuclear receptor subfamily 4 group A member 1)
- OFD1 (OFD1 centriole and centriolar satellite protein)
- SPRED2 (sprouty related EVH1 domain containing 2)
- RALGAPA2 (Ral GTPase activating protein catalytic subunit alpha 2)
- ITPR2 (inositol 1,4,5-trisphosphate receptor type 2)
- DUSP5 (dual specificity phosphatase 5)
- KDM6A (lysine demethylase 6A)
- OGA (O-GlcNAcase)
- CSNK1E (casein kinase 1 epsilon)
- PDE8A (phosphodiesterase 8A)
- KMT2C (lysine methyltransferase 2C)
- WDR26 (WD repeat domain 26)
- TANC2 (tetratricopeptide repeat, ankyrin repeat and coiled-coil containing 2)
- SEMA4B (semaphorin 4B)
- SLC6A6 (solute carrier family 6 member 6)
- KDM5B (lysine demethylase 5B)
- XDH (xanthine dehydrogenase)
- TMEM165 (transmembrane protein 165)
- LPCAT2 (lysophosphatidylcholine acyltransferase 2)
- TNFAIP8 (TNF alpha induced protein 8)
- EP300 (EP300 lysine acetyltransferase)
- KMT2E (lysine methyltransferase 2E (inactive))
- NEDD4L (NEDD4 like E3 ubiquitin protein ligase)

Decreased expression (100):
TMSB10 TXNRD1 ASPH CEACAM6 CAV1 S100A10 PTMA PTPRM KRT7 HERC4 HSPA5 AKR1C1 CST3 CEACAM5 PKM ACTG1 KRT18 CCND1 HSP90AA1 AHNAK B2M IGFBP5 RPS24 ATP1B1 IFI6
FTL RPL35A TPT1 ENO1 ANXA2 RPL34 LMO7 CAPZA2 AKAP12 RPS25 LDHA LAMC2 IGFBP3 TPM4 RPL31 RPLP1 KRT8 SEC61G BZW1 YWHAB BIRC3 PARP14 AGR2 ACSL3 MYL12A
SLC7A11 CALM1 DSG2 SCEL HSP90B1 ERO1A HSP90AB1 S100A11 THSD4 CANX S100A9 KRT19 RPL19 UGDH RPS27A EIF2AK2 EGFR COXFA4L3 RPS8 SCD RPL37A AGAP1 HLA-B PATJ CAV2
DSPP S100A6 SP100 CUX1 STAT1 PRDX1 LPP CTSL RSL1D1 AP1S3 FLNB CTNNA1 ITGA6 IER3 PGK1 PDLIM5 NCOA7 EHBP1 GCLC ABCC3 KCNMA1 ZSWIM6 MCU AHNAK2 GNAS
